Organism: Homo sapiens
Source: Enrichr library RNAseq Automatic GEO Signatures Human
Set type: genes differentially expressed between conditions of a GEO RNA-seq study

Up-regulated or higher (250):
ABCB6 ABCB9 ABCC3 ABI3 AC009060.1 AC009950.1 AC027682.1 AC125232.1 ACCS ACSBG1 ACSS2 AD000671.6 ADD2 ADGRG3 ALAD ALDH3B1 AMMECR1 AMPD2 ANK1 ANKRD20A8P ANO9 ARHGAP12 ASNS ATG16L2 BAIAP2L2
BIRC7 BLNK BLVRB BNIPL C11orf21 C2CD2 C4B CBLN3 CBS CCDC69 CCER2 CCR7 CD274 CD36 CDC42BPA CDHR1 CFAP210 CIMAP1B CLCN4 CLEC1A CMTM5 COL23A1 COL5A1 COL6A5 CR1
CSF2RA CXADR CXCR2P1 CYP2T1P CYP7B1 D2HGDH DAG1 DCANP1 DHRS3 DLK1 DNM1 EFS ENDOD1 EPB42 EPOR EPX ERFE ERMAP ESPN FAM124A FAM178B FBLN2 FBXO7 FGFR3 FN3K
FO538757.1 FREM1 FZD3 GAS2L1 GAS6 GATA1 GCLC GFOD1 GGT5 GOLGA2P5 GPAT3 GPR155 GPT GSAP GSTM2 GYPB H2AC18 H3P6 HBBP1 HBD HBEGF HBG2 HERC2P2 HERC2P9 HMBS
HPS4 IARS1 IFIT1 IGFBP5 IL17RC IL21R IQSEC3 ITGA2B ITGB3 ITGB7 KALRN KCNH2 KEL KIF19 KLC4 KLF1 KLRC4-KLRK1 KRT13 LDB1 LDLRAD3 LEF1 LGALSL LILRB3 LIN28B LMO2
LPAR2 LSS LTBP1 LTBP4 MBD5 MBOAT2 MDN1 ME3 MED12L MGAT3 MICALL2 MINPP1 MPIG6B MPP7 MTSS1 MUC1 MYH10 MYL4 MYLK NBPF20 NECTIN1 NFATC4 NFIB NMNAT3 NPIPA8
NUDT1 NUP62CL NXF3 OSBP2 OSBPL6 OSCAR PADI2 PADI4 PCSK9 PDIA2 PDXDC1 PFKM PIEZO2 PILRA PKD1P1 PLA2G4A PLA2G6 PLCXD1 PLD4 PLEKHG1 PLXNC1 PNPLA3 POLR2J2 PPBP PPOX
PRG2 PSMC1P1 PTPRB RADX RARG RASAL1 RASGEF1A RASGRP3 RCL1 RCN3 RELT RFESD RHAG RILP RIMS3 RIPOR3 RMDN1 RP11-1212A22.4 RP11-124L9.1 RP11-159D12.5 RP11-20I23.1 RP11-426L16.10 RP11-512M8.5 RP11-617J18.1 RP11-89K11.1
RPL7AP28 SACK1D SACK1F SCN9A SCNN1D SHLD2P1 SIGLEC11 SLC11A1 SLC22A23 SLC24A4 SLC25A37 SLC2A14 SLC2A3P1 SLC43A3 SLC44A4 SLC4A3 SLC5A3 SLC6A9 SOHLH2 SPNS3 SPON2 SPTA1 SPTB ST8SIA6 SYNE3
SYTL3 TCN2 TEC TENT5A TFR2 TFRC TGFB3 THBS1 TMEM116 TMEM40 TMEM63B TMEM63C TMEM72 TNF TRIM6 TRIP6 TUBB1 VENTX WNT5B XK YPEL4 ZBTB9 ZFAT ZFPM1 ZNF90P1

Down-regulated or lower (250):
ABCA6, ABCA9, ABHD17C, ACSM3, ACVR1B, AFAP1L2, AGAP1, AGAP7P, ALOX5AP, AMIGO2, ANGPT2, ANTXR2, ANXA4, APOD, AR, ARAP3, ARHGEF3, ARHGEF6, ATP5MG, ATP6V0E1, ATP8A2, BACE2, BACH2, BAIAP3, BMERB1,
BNC2, BSDC1, BST2, BTBD8, BTBD9, C2orf76, CACNA1H, CALN1, CCDC102B, CCDC71L, CCNG2, CCR3, CD276, CD44, CD52, CD99, CDC42EP3, CDH5, CDH7, CDK2AP1, CDKN2B, CDYL2, CH25H, CHD7, CLEC2B,
CMYA5, COBLL1, COL1A2, COLQ, COMMD10, COPS9, CPA3, CPNE2, CXCL16, CXCR4, DACH1, DBI, DBN1, DEPP1, DNAH8, DNAJB2, DUSP6, DYNLL1, EEIG1, ENOX1, ERN1, FAM171A1, FAM171B, FAM43A, FBLN5,
FCER1A, FCMR, FGD5, FHAD1, FKBP1A, FOSL2, FOXO1, FYB1, GATA3, GBP2, GBP4, GBP5, GIMAP6, GIMAP7, GMFG, GNAI1, GNG11, GRAMD2B, GRB14, H2AC19, HENMT1, HGF, HLA-E, HMGA2, HPGDS,
HSD3B7, HTATIP2, HYDIN2, IER3, IL16, IL2RA, IL32, IL6ST, INAVA, INHBA, IRS2, ISY1-RAB43, ITGA9, ITGB8, ITK, ITM2B, ITPK1, KCNJ3, KDR, KIAA0040, KLF12, KRT86, LFNG, LGALS1, LILRA1,
LILRA2, LIMD2, LOXHD1, LPAR1, LPCAT2, LRATD2, LYZ, MAF, MAGED4B, MAGI1, MAL, MARCKSL1, MCF2L, MEIS2, MFGE8, MLLT3, MMP14, MMP15, MMP2, MPG, MTURN, NBPF6, NDN, NEO1, NEURL1B,
NOTCH1, NPR3, NRIP1, NUTM2A, PALLD, PBX1, PDE3B, PDGFC, PDLIM5, PIK3C2B, PIK3CD, PLAT, PLCL1, PLPP4, PLXNA4, PLXNB3, POU2F2, POU4F1, PPP1R16B, PRAG1, PRDM8, PROM1, PRR5L, PRRG3, PTAFR,
PTGER3, PXDN, PYCARD, R3HCC1, RAB27B, RAB32, RASGEF1C, RCSD1, RFLNB, RGS20, RHEX, RHOB, RHOBTB2, RHOH, RP11-365H23.1, RP11-468E2.2, RPL3P4, RPL9, S100A10, S100A11, S100A16, S1PR1, SAMD14, SELL, SERTM2,
SETBP1, SH3BGRL3, SLAMF9, SLC1A4, SLC2A5, SLC35E1, SLC8A3, SLCO3A1, SLCO5A1, SLITRK4, SMPD1, SNRK, SOCS2, SORL1, SOX13, SOX4, SPRY4, ST8SIA4, STMP1, SYNJ2, SYTL4, TAX1BP3, TCAF2, TIAM1, TIMP1,
TIMP2, TM4SF1, TMEM163, TMEM200B, TMEM204, TMEM26, TMEM37, TMEM51, TNFRSF4, TPSAB1, TPSD1, TRBC2, TRGC1, TRPM6, TSPAN6, TTC39C, TWIST1, TXNDC17, UPP1, UST, VNN2, WWTR1, XBP1, YIPF3, ZNF521

Gene list: Foxo1 Oncogenic Mediator Aml1-Eto GSE81084 3
Study: GSE81084
